Organism: Mus musculus
Source: Enrichr library HDSigDB Mouse 2021
Set type: gene signatures collected for Huntington's disease research
Resource: https://www.hdinhd.org/

Genes (253):
Abcg1, Acot10, Acox3, Actn1, Adam28, Adam9, Adamts9, Adcy3, Adgrg1, Adpgk, Ahdc1, Aire, Aldh1a2, Alg9, Angptl6, Anxa11, Apoc1, Apoc4, Aqp1, Aqp9, Arfgap1, Arhgap24, B3galnt2, Batf3, Bcl6,
Bdp1, Bmf, Brd4, C5ar1, Cacng6, Capn5, Casp4, Cast, Casz1, Ccdc32, Ccdc9b, Ccl2, Ccnd2, Cd2, Cd247, Cd300ld4, Cd300lf, Cd3g, Cd48, Cd72, Cd93, Cdcp1, Cdk2, Cdkn1a, Cdrt4,
Ch25h, Chit1, Chrd, Cish, Col20a1, Col4a1, Col4a2, Cpsf4, Cracdl, Creb3l2, Csf3r, Csnk1d, Ctsl, Cxcl16, Dcstamp, Ddx17, Ddx5, Dennd2d, Dhx58, Diaph1, Dnajc5b, Dsel, Edem1, Ednra, Eftud2,
Eif2a, Eif4a1, Enpep, Epg5, Epor, Ergic1, Etv6, Fam20c, Fbp1, Fcer1g, Fcgr2b, Fes, Fhl3, Flot2, Fndc3b, Fpr-rs7, Fpr1, Fpr3, Fstl1, Fuca1, Gatad1, Gbp2b, Glipr2, Gnl2, Gpcpd1,
Gpnmb, Gsr, Gykl1, Heatr3, Helz2, Hexb, Hif1a, Ifi30, Ifnar2, Ifngr2, Igf2bp2, Igfbp4, Il15, Il18rap, Il2rb, Itga3, Itk, Itprip, Jph2, Kctd20, Klhl6, Kmt5b, Lacc1, Lcp2, Lilra5,
Ly9, Mafb, Magt1, Malt1, Map3k7cl, Med15, Mef2a, Mertk, Mgat4a, Midn, Mpp1, Mrpl39, Msr1, Mx2, Mybph, Myo1g, Nabp1, Ncf2, Nek3, Nek6, Nfic, Nkd2, Nod1, Nr1h2, Nr2c2,
Nsmaf, Nufip2, Olr1, Oscar, Oxnad1, P3h1, Pag1, Parvg, Pde3b, Pdpn, Phf6, Pi15, Pigl, Pkd2l1, Pla2g7, Plau, Plaur, Plekho2, Plk3, Pmm2, Pparg, Ppig, Ppp4r3a, Prdm1, Prss23,
Prxl2c, Psmb8, Ptbp3, Ptgdr, Ptpn1, Ptprc, Rab20, Rad23a, Ralgapb, Ralgps2, Rbpj, Rfx4, Rilpl2, Rnf149, Runx3, S100a3, Scara3, Scp2, Sec31a, Serpinb8, Sf1, Sh2d2a, Shc1, Shmt1, Slc11a1,
Slc17a9, Slc1a5, Slc31a1, Slc37a2, Slc39a1, Slc46a3, Slc47a1, Slc4a7, Slc8b1, Spata13, Sppl2a, Spty2d1, Srebf1, St3gal1, St8sia4, Stat5a, Stx11, Susd1, Susd6, Swap70, Sytl3, Taok1, Tars2, Tbc1d8, Tgfbi,
Timp1, Tktl1, Tlr2, Tm6sf1, Tmem156, Tmem248, Tmod3, Tnfaip2, Tnfrsf1a, Tnfrsf1b, Tnfsf13b, Tpm4, Traf5, Trim38, Tubb3, Tymp, Ugcg, Uggt1, Vasn, Vasp, Vgf, Wdfy3, Wnk1, Wrn, Ybx3,
Ythdc1, Ythdf1, Zyx

Gene set: Genes Up-Regulated In Amyotrophic Lateral Sclerosis Markers In Human Cervical Cord GSE26927
Study: GSE26927
